Set: Ranitidine-1500 mg/kg in CMC-Rat-Heart-1d
Species: Rattus norvegicus
Database: Enrichr library DrugMatrix
Set type: genes differentially expressed in rat or human cells and tissues after a compound
Resource: https://ntp.niehs.nih.gov/drugmatrix/

Up-regulated or higher (314):
Aadat, Abra, Acadl, Acadm, Acads, Acadvl, Acox1, Acsm2, Actn2, Acy1, Adamtsl4, Akr1b1, Akr7a3, Akt1, Alas1, Alox15, Alpk3, Ankmy2, Anp32e, Anxa2, Ap2m1, Apoo, Araf, Arap1, Arhgap21,
Arid2, Arl6ip5, Armcx3, Asxl1, Atf3, Atp1b1, Babam2, Bag3, Bckdhb, Bhlhe41, Bpnt1, Brox, Bzw1, C20h6orf136, Calb1, Canx, Cbr4, Ccdc141, Ccng1, Cd74, Cdv3l1, Chst10, Cipc, Clic4, Cltrn,
Clybl, Coa5, Col6a3, Coq7, Cox10, Cox14, Cox18, Cox6a2, Cox7b, Cox8b, Cs, Cstb, Ctnnal1, Cxcl11, Dab2ip, Dcxr, Ddx6, Defb1, Degs1, Dhrs7c, Dlat, Dlc1, Dnajc15, Dock9, Dpp4,
Dram2, Dsp, Efr3a, Eif4a1, Eif4e2, Eif5, Emc10, Fabp4, Fam76a, Fbp1, Fbxw5, Fkbp5, Fmc1, Fth1, Fxyd2, G3bp2, Gatm, Gclc, Gclm, Glod5, Gnb1, Gpc1, Gpx3, Gsta2, Gstp1,
Gstt3, H1f0, Hadh, Hadhb, Hao2, Herpud1, Higd2a, Hip1, Hmg20b, Hopx, Hrc, Hspa8, Hspb6, Hspb8, Ibsp, Id1, Idh3g, Isg20l1, Itga7, Itgb1bp2, Ivd, Jade1, Jup, Kansl2, Kat2b,
Kcna2, Kcnt1, Kgd4, Klf9, Kmt2b, Ldb3, Ldhal1, Ldhb, Lmod2, LOC100125365, LOC685548, Lrp2, Luc7l2, Mag, Man1c1, Map2k5, Marchf6, Mat2b, Mavs, Mdh2, Mfn1, Mlip, Mllt6, Mmrn2, Mpc1,
Mrfap1, Mrpl16, Mrpl28, Mrpl42, Mrpl43, Mrps9, Msrb1, Mtch2, Mtus1, Myadm, Mybpc3, Myh9, Mylk3, Mypn, Ndrg4, Ndufa10l1, Ndufb11, Ndufb8, Nedd4, Nexn, Nf1, Nfe2l1, Nfib, Nid2, Nipsnap1,
Nisch, Nlgn2, Notch1, Nploc4, Nptxr, Nrep, Obscn, Odc1, Ola1, Osbp, Pabir1, Pah, Pcca, Pck1, Pcsk6, Pde4dip, Pdia3, Pdk2, Pdk4, Pdlim1, Pdlim3, Per1, Pfkm, Pgm2, Phldb1,
Pklr, Plcg1, Plec, Plxnd1, Pmpca, Pnpla2, Poglut3, Pola2, Popdc2, Prdx2, Prkar1a, Prkar2a, Prph, Psma4, Psmb7, Psmc2, Psmd12, Psme1, Psme4, Ptp4a3, Ptpa, Ptpn3, Pts, Pyroxd2, Ramp2,
Rapgef5, Rbm39, Rbpms2, Rere, Retsat, Rexo4, Rnf10, Rps6, Rrad, Rraga, Rrp7a, Samm50, Sars1, Schip1, Sctr, Sdcbp, Sec31a, Selenop, Selenow, Serf2, Sert1, Sesn1, Sh3bgr, Shank3, Slc12a7,
Slc25a20, Slc25a30, Slc2a4, Slc3a1, Slc48a1, Slc4a3, Slu7, Smad5, Smim7, Smtn, Snx33, Sorbs1, Sorbs2, Sox18, Sparc, Sparcl1, Spop, Spp2, Sptbn1, Srsf11, Srsf5, St3gal5, Stt3b, Sub1, Tbca,
Tcea3, Tcf4, Tfam, Tff3, Tie1, Timm8a1, Tle5, Tmem14c, Tmem212, Tmem38a, Tmem50b, Tmem65, Tnni3, Tns1, Tpp1, Trak1, Trim35, Trim63, Trim72, Tspan12, Ttn, Tubb5, Txn1, Ubr4, Ubr5,
Umod, Unc119, Uqcc2, Use1, Usp14, Usp2, Uty, Vegfb, Vps29, Wbp2, Wipf3, Xirp1, Zeb1, Zfp36l2

Down-regulated or lower (285):
Abhd8, Abi1, Abi3bp, Acaa2, Acot13, Acsl1, Acta1, Actr10, Adora3, Adprhl1, Auh, Agrn, Akr1a1, Alkbh3, Amfr, Anxa1, Anxa5, Apln, Apoe, Arf4, Arl1, Arl2bp, Asic3, Atp5f1a, Atp5f1c,
Atp5mc1, Atp5mc2, Atp5mc3, Atp5mf, Atp5pb, Atp5po, Atp6v0b, Bmal1, Bri3, Btbd2, Btf3, Bzw2, C1qa, C1qc, Calm2, Calm3, Cavin1, Cavin3, Ccdc80, Ccl6, Ccn2, Ccn3, Ccni, Cd48, Cd63,
Cdc42, Cdipt, Cdkn1a, Cebpd, Cfap20, Churc1, Cidea, Cisd1, Clta, Clu, Cnn1, Col4a1, Col4a5, Col5a1, Copb2, Cops9, Coq3, Cox5a, Cox7a2l, Crat, Csrp1, Csrp3, Ctdsp1, Cxxc5, Ddx27,
Dennd5a, Depp1, Dlg1, Dnajc8, Dstn, Dynll1, Dyrk2, Echs1, Eef1b2, Eef1g, Egln1, Eif3h, Eln, Emc2, Enc1, Esam, Esd, Fam111a, Fam162a, Fam174a, Fblim1, Fbln5, Fgl2, Fhl1, Fhl2,
Flna, G0s2, Gabarap, Gask1b, Gbe1, Gda, Gja1, Guk1, Gypc, Hacd2, Hibadh, Hmga2, Hmgn1, Hprt1, Hsbp1, Hspa5, Hspe1, Htra3, Idh3a, Igfbp3, Igfbp5, Ikzf5, Inpp5a, Irf7, Itga8,
Kank1, Kcnj8, Kdelr1, Klf4, Lamp2, Ldaf1, Lgals3bp, LOC100910973, LOC690109, Lrp1, Lrpprc, Lsm5, Ltap1, Ltbp4, Lum, Mcrip2, Me3, Mef2a, Mfge8, Mfn2, Mgp, Miga2, Mmp14, Morc3, Mrpl15,
Mrpl21, Mrpl41, Mrps16, Mrps28, Mrps35, Mrps7, Myh11, Myl3, Nap1l4, Napa, Ndfip1, Ndufa5, Ndufb5, Ndufb7, Ndufs6, Ndufv2, Nop53, Npm1, Nrbp2, Ntmt1, Pacc1, Pacsin2, Palm2akap2, Pan3, Pcbp1,
Pcolce, Pecr, Penk, Pfdn5, Pgam1, Pgap6, Pgk1, Phb2, Plaa, Pln, Plpp3, Pmm2, Popdc1, Postn, Ppm1a, Ppp1r3c, Ppp2ca, Ppp3ca, Prdx1, Prp2, Prpsap2, Prr13, Psenen, Psma1, Psma2,
Psme2, Ptgis, Qki, Rab29, Rack1, Rarres2, Rbbp7, Rbis, Rcan2, Rela, RGD1561181, Rhot1, Rnase4, Rock2, Rpl10, Rpl23, Rpl29, Rpl32, Rpl39, Rpl6, Rps10, Rps11, Rps15, Rps17, Rps19,
Rps3a, Rps5, Rps8, Rpsa, Rtl8a, S100a4, Sdf4, Sdhd, Sec11a, Selenof, Serpini2, Sft2d1, Sgcb, Shmt2, Slc25a3, Slc25a4, Sln, Smpd1, Snrnp27, Snrpb, Snrpel1, Snx3, Sod1, Stard7, Sumo3,
Swi5, Sypl1, Tacr1, Tagln, Tagln2, Tceal8, Tgm2, Timm21, Tln2, Tmcc2, Tmed9, Tmem11, Tmem43, Tmod1, Tomm20, Tpm1, Tpm2, Tppp3, Tpt1, Tsc22d4, Tsen34, Tspan3, Tubb4b, Txnip, Ube2j2,
Ugp2, Uqcrc2, Uqcrh, Usp3, Wdr83os, Wsb2, Ybx1, Ybx3, Zc3h7b, Zfp36l1
